# TARS2

Organism: Homo sapiens
Source: Harmonizome dataset CM4AI KOLF21J CRISPRi Gene Perturbation Atlas
Set type: gene perturbation
Association: gene-gene perturbation associations by differential expression of gene A following perturbation of gene B
Measurement: gene expression by RNA-seq

threonyl-tRNA synthetase 2, mitochondrial (putative). This gene encodes a member of the class-II aminoacyl-tRNA synthetase family. The encoded protein is a mitochondrial aminoacyl-tRNA synthetase. Alternative splicing results in multiple transcript variants. A related pseudogene has been identified on chromosome 4. [provided by RefSeq, Dec 2012] (NCBI Entrez Gene Database, 80222)

Increased expression (290):
GRIN2C, BDKRB2, WNT16, BLNK, PGLYRP1, RPS2, PRB2, ST8SIA4, AKAP3, IL11RA, FAM167A, AKR7L, NACA2, TBX15, MLC1, SLC23A1, FRMPD1, TNS4, PTPN20, OTP, TMEM272, MLIP, CIMIP2C, C11orf42, SLC26A3,
PAX5, BMP8A, FAM90A1, ESX1, MEI1, TUBB8, GSTM5, AZGP1, LOC124904411, DUXB, ACTG1, LRRTM2, SPINK4, TMEM176B, ZEB2, PDYN, SLC35G5, SSTR1, SLC30A2, MYCT1, TRPV4, AVP, MYO1G, TMC3, C2orf78,
HIC1, KIAA1755, SLC10A6, EMCN, CCDC83, MMP20, NAA11, BRICD5, GIMAP8, SPMIP11, ACKR5, HCRTR2, SLC9C2, TNNI1, SCPPPQ1, SLC28A2, HBA2, COL15A1, PHF24, BNIP5, WDR97, RAB36, SPATA25, GCSAM, CSAG3,
SOAT2, ROPN1, LGSN, TMEM235, HR, TMPRSS4, GPR35, CNNM1, ZG16, RHCG, ASB11, PKD2L1, KLHDC7B, H3-5, CATSPERQ, CCDC190, C7orf57, CFAP141, P2RY8, ITPRID1, PLVAP, SLCO1B3, STPG3, CPHXL, ZNF503,
C20orf204, FPR2, ATP13A4, IZUMO1, CCR3, PRR18, ARHGEF38, SLC9A3, RPL13, ZIC4, TMEM236, CFAP157, AGT, MS4A4A, ADM5, KCNK7, RGS11, ACCSL, DND1, BTNL2, S100Z, IL21R, SLC6A17, SERINC4, SPATA4,
KCNK3, CMTM2, PRSS57, RNF224, ZNF534, POTEI, DUS4L, NUTM2A, NUTM2B, PTGDS, NTSR1, DNAJC22, TOPAZ1, SLC6A12, CPA2, PDCD1LG2, NTN5, CTSS, MOS, POU4F1, GPRC6A, LAMB4, LRRN4, GOLGA8H, GOLGA8T,
C8G, PTPN22, KLK11, CLEC4D, PEBP4, MAB21L3, TRIM50, RSPH10B, CHST5, MUC13, MUC15, IL1A, PDZRN4, SEZ6L, IL17B, PTPN7, SPNS3, ZPLD1, LPO, BPIFC, NRGN, NEUROD2, TMEM213, ICAM2, PTCRA,
HTR4, SCIN, SDSL, SNAI2, NPEPPS, RPL9, RPS18, BRI3, TTC7B, TBC1D5, UBE2C, RPS3A, TCF12, KLKB1, HTR2C, TPST1, FOXO3, RPL12, MUC3A, TMED4, TOP2A, TOP1MT, APPL2, GLP1R, PFDN5,
NAPA, DUSP23, COL4A4, IDUA, SLC24A4, VCF2, SLC25A6, VHL, EVA1B, RPL3, UPK3B, TP53INP2, NFKBIL1, RPL10, OAF, SHISA9, RPL8, MRPS30, CHPF, GAPDH, HEXA, PGF, LINC02560, SYN3, MYO9A,
ZNF610, CHKA, C5orf24, GARS1, CHAC1, TGIF1, NDUFS8, CEBPB, MANSC1, RPS5, FBXO27, RPL32, RPS3, SLC22A5, EEF1A1, PEX39, EDRF1, RCBTB1, IGF2BP2, ARMC8, VPS9D1, ACP6, FBXL2, FOCAD, HES6,
CYFIP1, ANKRD10, RPL27A, DPP10, MTHFD2, PPME1, CEP85L, ADGRF3, RSPH9, GYPE, SNAP25, PLXDC1, KCTD9, LGALS7B, KLF9, CFAP53, PSMB4, NTNG2, PTPN14, DMXL2, KRIT1, FABP3, IKBKE, EPC2, ROCK1,
SLC35E3, PLXDC2, INTS1, DNASE2, CDC42EP1, TAFAZZIN, ANKH, PAK3, MRS2, HEXB, NKRF, FAM3A, SPINK8, ATP6V1C1, DCAF10

Decreased expression (128):
FAM47E, ALPK1, SLC30A3, ATP6V1C2, KBTBD4, GHR, ACOT8, FOSL1, SSBP3, SLC12A1, KANK4, ZNF223, ASB18, ANKRD13B, SRD5A3, SUSD4, SLC35B4, KLF10, TRPM2, ARHGDIG, CYP2J2, KCNJ10, SYCP3, FGF16, CAPN14,
SAMD11, C5AR1, CD86, HMGCLL1, SPINT4, SHC2, SGPP2, SERF1B, LRRTM1, OR6A2, CIMAP2, UPP2, RAMP3, IL23A, CLDN18, IRGM, CLEC4G, ERICH6B, SLC14A2, PLSCR2, ZNF541, CXCR2, CHRNA9, OR52N2, P2RX3,
RIBC1, NFIC, ZNF774, CDC42EP5, SF3A3, TCEAL1, ZBTB22, KLHL18, LEMD1, LRRC42, SEC62, PIR, CLDN1, CD101, CFAP44, PNMT, RBM20, SV2C, ZP3, EAPP, RABL2A, TAB3, CELF5, PRDM15, NUP37,
NIPAL3, CLPP, SH2D5, KLRB1, BBS12, CCDC63, DNAJB7, TWF2, EAF1, CDIPT, IDI1, SET, SLC35A5, MRM2, PSMA2, AP5M1, SCN4B, TBC1D12, EXO5, HCCS, RIGI, COX18, OTUD7B, PAQR4, FNBP4,
N4BP2, PHKA2, KCNJ2, OTOGL, COPA, ZDHHC11, CHAC2, CR2, ZNF181, RIOX2, RTL8B, PSMD5, IFNGR1, ETF1, CELF1, FGF19, CTDSPL2, RBM25, PRR13, TGFBI, ARPP19, NFKBIB, ZFAND2B, PHLDB3, LIFR,
SRSF3, ACAP3, ZNF619
